ACVR2B
Homo sapiens, Harmonizome dataset LINCS L1000 CMAP CRISPR Knockout Consensus Signatures

activin A receptor, type IIB. Activins are dimeric growth and differentiation factors which belong to the transforming growth factor-beta (TGF-beta) superfamily of structurally related signaling proteins. Activins signal through a heteromeric complex of receptor serine kinases which include at least two type I (I and IB) and two type II (II and IIB) receptors. These receptors are all transmembrane proteins, composed of a ligand-binding extracellular domain with cysteine-rich region, a transmembrane domain, and a cytoplasmic domain with predicted serine/threonine specificity. Type I receptors are essential for signaling; and type II receptors are required for binding ligands and for expression of type I receptors. Type I and II receptors form a stable complex after ligand binding, resulting in phosphorylation of type I receptors by type II receptors. Type II receptors are considered to be constitutively active kinases. This gene encodes activin A type IIB receptor, which displays a 3- to 4-fold higher affinity for the ligand than activin A type II receptor. [provided by RefSeq, Jul 2008] (NCBI Entrez Gene Database, 93)

Link: https://ncbi.nlm.nih.gov/gene/93
Set type: gene perturbation
Association: gene-gene associations by differential expression of gene A following perturbation of gene B
Measurement: gene expression by L1000 assay

Increased expression (249):
GABRP, KRT15, MAGEA3, LTF, S100A8, HSPA1A, S100A9, KRT13, CXCL5, PDZK1IP1, SLC6A14, MMP7, ALDH1A1, CCL5, MUC5B, ANXA1, PLAAT4, SPRR3, GPRC5A, CSTA, KLK11, KRT7, KYNU, TNFSF10, SLPI,
MSMB, CA12, RHCG, ISG20, CXCL8, CDKN1A, FKBP11, FXYD5, TGM2, EPS8, NKX3-1, TGFA, DEPP1, TACSTD2, IL7R, MAGEA12, DEFB1, PLAAT3, PSAP, NIBAN1, CNOT4, ATF3, ADO, PRAME, CYP24A1,
FXYD3, POU2AF1, NEU1, MUC4, MZB1, LCN2, BTG1, SLC4A1, FGG, TFRC, S100A12, PROM1, TNFAIP3, PI3, CSTB, KLK10, LGALS13, GABARAPL1, CITED2, MME, BPGM, ETNK1, RASGRP1, CHP1, GCNT3,
AKAP12, FNDC3B, TBC1D31, CYP1B1, ANXA2P2, SAT1, MICB, FXYD2, CD55, TAP1, SERPINB1, LBH, XPO7, PRF1, STEAP1, LY6D, GNLY, GSTP1, GALNT14, MAL, VLDLR, GYPC, IPO13, IL32, MAGEA4,
STAT4, S100A7, BSG, KRT19, TRIM16, POLDIP2, SLC1A1, GPNMB, NKG7, SFRP1, ALDH3B1, SGK1, CIAO3, AIM2, ASNS, DRC9, PLAUR, ELF3, AMDHD2, SORBS2, NT5E, IFIT3, PGD, CAPNS1, ADGRE5,
IKBKE, RRAD, FHIT, DUSP5, PSCA, IL2RG, LAMP3, YBX3, CD38, MYDGF, PIEZO1, ZC3H12A, MFSD1, PIK3CA, MMP1, TNFAIP2, BLVRB, IL1RN, LY96, CXCL1, PPDPF, PLPP2, CLEC11A, TNIP1, RFC5,
HLA-E, APOL1, SLC4A4, CTTN, XCL1, BIRC3, EFNA1, CCL20, QPCT, CD3D, LPAR6, MAGEA1, SERPINB3, TLE5, ABHD4, RARRES1, ZFP36, CHST2, STC1, CX3CL1, CYP4B1, STIMATE, IL1R2, CRYAB, GLUL,
H2BC5, HECA, NUPR1, CSGALNACT1, ARHGEF18, ORC1, CMAHP, GZMA, SPR, GZMH, CRK, LCK, PLIN3, GADD45B, CASP10, REEP5, DRAM1, GUCY2C, SPON2, CHST11, VGLL4, SERPINB4, PPP1R15A, CDK2AP2, MUC5AC,
INHBA, UCHL1, ITK, CCND3, ANXA11, DHRS3, ZMIZ2, RIPK2, DHCR24, LINC00623, PSMB8, SH3GLB1, PTGES, CNPY3, STX4, GSPT1, TM4SF4, NELL2, SHC1, MALL, TAPBP, TSPAN1, TIMP1, CALCOCO2, CHST7,
BUD31, TARP, BAG3, RTP4, RNF10, CIB1, EYA2, UGP2, ABLIM1, ROBO1, ALAS2, SMYD2, DHRS9, MICA, PLK2, FTH1, PDE4B, PITX1, OSBPL9, SCEL, KLF2, SINHCAF, LRRC8B, GHITM

Decreased expression (250):
CXCL14, MAP7, CPE, SELENOP, PLA2G2A, EFNB2, CADM1, EPHB2, ACKR3, RNASE1, CD36, SPON1, FRZB, THBS1, PCK1, DACH1, DLK1, MEIS1, NFATC3, FABP1, COL4A5, PCP4, RHOBTB3, LRRC17, FOXF1,
OLFM1, FUT8, C1QTNF3, LORICRIN, LAMP5, GPM6A, MECOM, TARDBP, TYRP1, TMEM47, MN1, ATP1A2, ZBTB20, REEP1, LANCL1, PTPRN2, MEN1, LGR4, CPVL, BTBD3, GOLGA8H, GPM6B, NAV2, REG3A, IGFBP5,
SIRT3, RCAN2, COLEC12, PDLIM3, PCSK1, SSBP2, PDGFD, NR2F1, ID4, UGT2B17, ACAA2, ENPP1, HOXB6, RTN2, CNTN1, ZNF160, AKR7A2, TGFB3, MAF, ZNF721, FERMT2, SEC23A, ATP8B1, ATP8A1, SCGB1D2,
SST, PEG10, CHN2, AGT, LOX, PHACTR2, GRIA2, GPR37, UGT2B15, TRAF5, EGLN3, SYBU, SCG5, AQP1, DEGS1, POGLUT2, PTGIS, CGA, CPNE1, FAM162A, SEMA6A, PRR11, PLCB3, ANK2, EDNRA,
HNRNPA3, HOXB5, KRT2, DNASE1L3, ITM2A, EXPH5, LAPTM4B, FXYD6, PRDX2, TFF3, LTBP1, SEPTIN7, ANKRD10, TNNT1, NPY, COL4A6, LGR5, MAP2K6, TPBG, WSB1, ZNF652, IL17RB, ARID4A, MFAP2, DAAM1,
FSTL1, CLU, ATP7A, SRPX, PLAGL1, DSC1, CST3, KCNE4, ABCD3, MFAP4, PER3, KIF1A, RPS6KA5, DCLK1, DNMT3B, MATN2, COMP, STK10, PSRC1, HSDL2, PTMA, ELN, CEBPA, CDKN3, GPSM2,
SORBS1, GGH, AHR, NEFH, PLEKHB1, FGFR1, AASDHPPT, CLEC2B, CGRRF1, SPATS2L, NPTX1, FXYD1, PCF11, MPPED2, NNMT, KLF10, KRT20, TIMP3, SNRPG, DDHD2, KDM5D, SLC37A4, FCER1A, HMGB3, HOXB2,
HOXA5, PBX1, STMN2, CLCA1, FGFR3, CDH17, PRKDC, DEK, TIA1, ABCA1, RDX, ENPP4, ZIC1, FBN1, RCN2, PRKAR1A, ADH1B, LAPTM5, DCN, S100A2, ARG1, SRSF6, WLS, ADGRA3, CSE1L,
FUBP1, DKK3, SPINK4, GJA1, FBXW12, HADHA, AGTR1, NOVA1, CHKB, CYP3A4, SOX17, LCE2B, CELSR1, C14orf132, EREG, QPRT, GOLIM4, APOA2, COL4A3, CAPZA2, DSG1, NINJ2, LSM5, APOB, LYVE1,
INSM1, PHTF2, GINS1, SPARCL1, NECTIN3, SNAI2, METTL8, VANGL1, TGFBI, COL14A1, PAFAH1B1, SLC25A24, ZNF589, LGALS1, ARMCX2, EPB41L4B, FBXO2, CBX3, MBL2, NAE1, RELN, DES, TXLNA, KIF1B, CDO1
